Organism: Homo sapiens
Source: Enrichr library LINCS L1000 Chem Pert
Set type: genes differentially expressed after treatment with a drug or compound
Resource: https://clue.io/

Up-regulated or higher (88):
- ACO2 (aconitase 2)
- ACTN2 (actinin alpha 2)
- ADCYAP1 (adenylate cyclase activating polypeptide 1)
- ADH5 (alcohol dehydrogenase 5 (class III), chi polypeptide)
- ADRA2A (adrenoceptor alpha 2A)
- ADRA2B (adrenoceptor alpha 2B)
- AKR1C2 (aldo-keto reductase family 1 member C2)
- ALDH9A1 (aldehyde dehydrogenase 9 family member A1)
- ALDOA (aldolase, fructose-bisphosphate A)
- ANP32A (acidic nuclear phosphoprotein 32 family member A)
- AP2S1 (adaptor related protein complex 2 subunit sigma 1)
- APOA1 (apolipoprotein A1)
- APOE (apolipoprotein E)
- ARID5B (AT-rich interaction domain 5B)
- ASRGL1 (asparaginase and isoaspartyl peptidase 1)
- ATAD2 (ATPase family AAA domain containing 2)
- ATP11A (ATPase phospholipid transporting 11A)
- ATP2A3 (ATPase sarcoplasmic/endoplasmic reticulum Ca2+ transporting 3)
- ATXN10 (ataxin 10)
- ATXN2L (ataxin 2 like)
- AURKA (aurora kinase A)
- BCKDK (branched chain keto acid dehydrogenase kinase)
- BCL10 (BCL10 immune signaling adaptor)
- BNC2 (basonuclin zinc finger protein 2)
- C11orf71 (chromosome 11 open reading frame 71)
- C2CD5 (C2 calcium dependent domain containing 5)
- C5 (complement C5)
- CBLL1 (Cbl proto-oncogene like 1)
- CCDC59 (coiled-coil domain containing 59)
- CCL25 (C-C motif chemokine ligand 25)
- CCND1 (cyclin D1)
- CCND2 (cyclin D2)
- CDC14A (cell division cycle 14A)
- CDH3 (cadherin 3)
- CFH (complement factor H)
- CLEC1B (C-type lectin domain family 1 member B)
- CLEC2B (C-type lectin domain family 2 member B)
- CLEC4A (C-type lectin domain family 4 member A)
- COL8A2 (collagen type VIII alpha 2 chain)
- COPS7A (COP9 signalosome subunit 7A)
- CRY2 (cryptochrome circadian regulator 2)
- DCAF10 (DDB1 and CUL4 associated factor 10)
- DNAJC6 (DnaJ heat shock protein family (Hsp40) member C6)
- DNMT3L (DNA methyltransferase 3 like)
- DPM2 (dolichyl-phosphate mannosyltransferase subunit 2, regulatory)
- DYNC2LI1 (dynein cytoplasmic 2 light intermediate chain 1)
- DYRK2 (dual specificity tyrosine phosphorylation regulated kinase 2)
- EDEM1 (ER degradation enhancing alpha-mannosidase like protein 1)
- EI24 (EI24 autophagy associated transmembrane protein)
- EPOR (erythropoietin receptor)
- ERLIN1 (ER lipid raft associated 1)
- FBXL12 (F-box and leucine rich repeat protein 12)
- FER (FER tyrosine kinase)
- FOXC2 (forkhead box C2)
- FOXRED2 (FAD dependent oxidoreductase domain containing 2)
- GRID2 (glutamate ionotropic receptor delta type subunit 2)
- HEMK1 (HemK methyltransferase 1, mitochondrial release factors N(5)-glutamine)
- HOXA2 (homeobox A2)
- HSD17B11 (hydroxysteroid 17-beta dehydrogenase 11)
- IL22RA1 (interleukin 22 receptor subunit alpha 1)
- INPP4A (inositol polyphosphate-4-phosphatase type I A)
- JPT2 (Jupiter microtubule associated homolog 2)
- JUN (Jun proto-oncogene, AP-1 transcription factor subunit)
- LEPR (leptin receptor)
- LRPAP1 (LDL receptor related protein associated protein 1)
- MAIP1 (matrix AAA peptidase interacting protein 1)
- MNAT1 (MNAT1 component of CDK activating kinase)
- MVB12B (multivesicular body subunit 12B)
- NALF2 (NALCN channel auxiliary factor 2)
- NAV2 (neuron navigator 2)
- NOSIP (nitric oxide synthase interacting protein)
- NPHP4 (nephrocystin 4)
- PLXDC1 (plexin domain containing 1)
- PRCP (prolylcarboxypeptidase)
- PRKAG2 (protein kinase AMP-activated non-catalytic subunit gamma 2)
- PTGDR (prostaglandin D2 receptor)
- REEP5 (receptor accessory protein 5)
- RFPL2 (ret finger protein like 2)
- RSU1 (Ras suppressor protein 1)
- S100A13 (S100 calcium binding protein A13)
- SLC27A3 (solute carrier family 27 member 3)
- SNCA (synuclein alpha)
- STX1A (syntaxin 1A)
- TRIM13 (tripartite motif containing 13)
- UBE2C (ubiquitin conjugating enzyme E2 C)
- UBQLN2 (ubiquilin 2)
- UFM1 (ubiquitin fold modifier 1)
- VAPB (VAMP associated protein B and C)

Down-regulated or lower (68):
- GTF2E2 (general transcription factor IIE subunit 2)
- ATP5MJ (ATP synthase membrane subunit j)
- ARHGAP28 (Rho GTPase activating protein 28)
- HLA-DMA (major histocompatibility complex, class II, DM alpha)
- EPB41L1 (erythrocyte membrane protein band 4.1 like 1)
- ERAL1 (Era like 12S mitochondrial rRNA chaperone 1)
- EGFL6 (EGF like domain multiple 6)
- DSG2 (desmoglein 2)
- HADHA (hydroxyacyl-CoA dehydrogenase trifunctional multienzyme complex subunit alpha)
- NUDT21 (nudix hydrolase 21)
- ASGR1 (asialoglycoprotein receptor 1)
- GABRR2 (gamma-aminobutyric acid type A receptor subunit rho2)
- LHCGR (luteinizing hormone/choriogonadotropin receptor)
- FXYD7 (FXYD domain containing ion transport regulator 7)
- CPD (carboxypeptidase D)
- ACAD8 (acyl-CoA dehydrogenase family member 8)
- SH3BP5 (SH3 domain binding protein 5)
- APMAP (adipocyte plasma membrane associated protein)
- AMDHD2 (amidohydrolase domain containing 2)
- ABCA6 (ATP binding cassette subfamily A member 6)
- MELK (maternal embryonic leucine zipper kinase)
- DRAM1 (DNA damage regulated autophagy modulator 1)
- CDC14B (cell division cycle 14B)
- ACAA1 (acetyl-CoA acyltransferase 1)
- RECK (reversion inducing cysteine rich protein with kazal motifs)
- ABCA5 (ATP binding cassette subfamily A member 5)
- CTTN (cortactin)
- DCLK2 (doublecortin like kinase 2)
- MAPKAPK2 (MAPK activated protein kinase 2)
- EXOSC2 (exosome component 2)
- HLA-DRA (major histocompatibility complex, class II, DR alpha)
- HFE (homeostatic iron regulator)
- DRD1 (dopamine receptor D1)
- HS6ST1 (heparan sulfate 6-O-sulfotransferase 1)
- ATRX (ATRX chromatin remodeler)
- DCPS (decapping enzyme, scavenger)
- BATF (basic leucine zipper ATF-like transcription factor)
- TUBB6 (tubulin beta 6 class V)
- AKR1C1 (aldo-keto reductase family 1 member C1)
- NUS1P3 (NUS1 pseudogene 3)
- ASB4 (ankyrin repeat and SOCS box containing 4)
- CACNA1I (calcium voltage-gated channel subunit alpha1 I)
- GAPDH (glyceraldehyde-3-phosphate dehydrogenase)
- CCR3 (C-C motif chemokine receptor 3)
- CDC16 (cell division cycle 16)
- ADK (adenosine kinase)
- DSN1 (DSN1 component of MIS12 kinetochore complex)
- STAT5B (signal transducer and activator of transcription 5B)
- CEP85 (centrosomal protein 85)
- ENPP1 (ectonucleotide pyrophosphatase/phosphodiesterase 1)
- EML3 (EMAP like 3)
- CDK16 (cyclin dependent kinase 16)
- CENPC (centromere protein C)
- AMZ2 (archaelysin family metallopeptidase 2)
- BLTP2 (bridge-like lipid transfer protein family member 2)
- NCK2 (NCK adaptor protein 2)
- ANXA11 (annexin A11)
- CCND3 (cyclin D3)
- IL13RA1 (interleukin 13 receptor subunit alpha 1)
- NPR2 (natriuretic peptide receptor 2)
- INPP1 (inositol polyphosphate-1-phosphatase)
- RFX5 (regulatory factor X5)
- CHRNA5 (cholinergic receptor nicotinic alpha 5 subunit)
- CA12 (carbonic anhydrase 12)
- PSG6 (pregnancy specific beta-1-glycoprotein 6)
- NPRL2 (NPR2 like, GATOR1 complex subunit)
- CASKIN2 (CASK interacting protein 2)
- NAXD (NAD(P)HX dehydratase)

Gene set: CPC006 PC3 6H-tyrphostin ag 1478-56.78
